Organism: Homo sapiens
Source: Harmonizome dataset GEO Signatures of Differentially Expressed Genes for Viral Infections
Set type: virus perturbation
Association: gene-virus associations by differential expression of gene following viral infection
Measurement: gene expression by microarray

Increased expression (300):
STAT1, TDRD7, PNPT1, DDX60L, DDX60, OAS2, CX3CL1, HLA-E, IFIT2, TAP1, ZC3HAV1, SAMD9L, RNF149, SCYL3, MX1, EIF2AK2, IFITM3, IFIT5, NFIL3, GPBP1, GSTA3, ISG20, CNP, USP18, FAS,
GTPBP1, PSMB9, DHX58, SLC25A28, SLC15A3, MT1H, PLSCR1, B2M, ZNFX1, DEDD, BATF2, CTBS, ARLN, IFI35, GBP1, MGAT4A, MT1G, UBE2L6, SLFN5, RBCK1, OPTN, IL15RA, TTC38, MED13, OAS1,
IFIH1, IRF2, P2RX5, ADAR, DTX3L, ZNF578, IFITM2, SLC16A4, SNRPA1, TOR1B, TIPARP, ZNF619, CHODL, TMEM268, H1-0, TPK1, SNX6, DUSP5, FYTTD1, RIGI, DDX52, USP41P, ENDOD1, OAS3, NMI,
PSMB8, RNF19B, C6orf62, IFIT3, PXK, IFITM4P, CBR1, IRF7, EPSTI1, CHMP5, IL15, SP110, RAB3B, PCGF5, PML, SOBP, PARP12, ERO1A, TRIM22, ZNF107, MX2, PARP9, BTN3A3, PPP2R2A, HSH2D,
OGFOD3, GBP4, TRANK1, LOC727820, PSEN2, DCLRE1C, SP140L, MRPL53, CYP2J2, OASL, PAOX, EXOSC7, MOCOS, SHFL, TRIM25, DERL1, APOL2, CXCL11, CARD19, PARP3, XAF1, SMARCD3, MYD88, PSMA2, TMEM128,
PRELID2, CXCL9, LYSMD2, PPP1R3B, THSD1, CD274, ITPRIP, MT1A, NKX3-1, ADM, MXD1, DCUN1D5, GBP3, PSMA3, NFKBIZ, CCPG1, GBP2, NOC3L, TMEM50A, BMPR1A, KAT2B, TPMT, UBE2D3, RAB43, XRN1,
SAMHD1, SAV1, COQ10B, RTP4, SLC25A46, PTPRA, PRKD2, YME1L1, MRPS18A, NUB1, GMPR, CD47, SLC39A9, HESX1, IFIT1, SQOR, GLRX, PIGK, PSME2, SLC16A1, TENT5A, WRN, ACSL5, HCAR3, CEACAM1,
STAT2, BLZF1, TTC39B, PARP14, BCL2L13, IFITM1, HLA-H, MCUB, IFI44, S100P, FDX1, MT2A, PRKAG2, SCIN, MED10, IRF9, NEDD1, APOL3, CACNA1I, WDR44, SOCS1, SOX2-OT, SLC44A1, NCOA7, C3orf38,
TLR3, AZI2, DEGS1, TICAM1, ZNF600, CASP1, ID1, TRIM5, TBK1, STX17, ACYP2, MAT2B, NUPR1, CCDC59, RBM7, WDFY1, PHACTR4, IRF1, SMCHD1, TRIM38, MT1B, JAK2, MRPL40, S100PBP, IRF6,
IMPA1, LGALS9, AKAP7, ETFRF1, LOC100133616, ETV7, N4BP1, ATP5F1E, ISG15, RNASE4, HLA-F, GCH1, OFD1, HERC5, SENP6, CUL4B, LIPA, IDH3A, CSRNP1, VCPIP1, CBX4, TNFSF10, TREX1, ARID5A, USP33,
MIS12, CDC42EP2, NUBP1, WASHC4, FKBP5, SNAI1, S100A3, SSTR2, MT1E, IFI16, WDR41, LYPD5, HES1, OVGP1, PI4K2B, ST3GAL6, RSAD2, CDHR5, QKI, STOML1, ZNF169, GSTM3, HDHD2, RAB8B, RAB3IP,
TMEM171, OXSR1, SECTM1, STARD5, ELF1, IL1RN, LGMN, MT1JP, CHRM3, SH3GLB1, CARD16, THTPA, MRPL17, PARP8, SRFBP1, BIRC3, MTHFD2, AMN1, TFE3, ARHGAP21, RASGRP3, CD2AP, DYNLL2, DRAP1, RNF43

Decreased expression (300):
MDFIC CHADL PREP RIPK4 XKR8 SUOX SRPK1 AIMP2 RASL11A TXNDC11 MLEC AP3D1 TMEM125 SUPT5H NCOA5 DNAJB5 TGFBR2 ATP2C1 ZC3H10 SPG21 PHRF1 IWS1 RCN2 UROS CXXC5
IST1 TBC1D14 DDX20 MIGA2 MYZAP SUPT16H KANK2 AIRIM CLN8 GTF2A1 WDSUB1 PATZ1 STIM1 CTPS1 SMOX HNRNPK CDK2AP2 LSG1 CAPN3 RTL8C FAM114A1 DTX2 CACYBP PLXNB2 BNIP3
SUMF1 LMAN2L PA2G4 B4GALT1 CDK13 IKBIP IRF2BP2 FOXO3 SLC25A20 ZNF652 PRKAB2 DDX5 ZMAT2 FRA10AC1 SUGP2 HACD2 NEDD4L GOLGA2 GOT2 PHIP UTP4 CAPRIN1 PLEKHA6 HMGN2P46 GABPB1-AS1
MAEA FAM78A HCG18 SNPH GALNT11 SSR2 CENPBD1P ILF3 SIRT6 RP9 GTF3C4 RC3H1 ZSCAN22 HMBS PGS1 MYOF SLC25A38 SEC23B RNFT1 SEC11A MEX3B TECR CLP1 LAGE3 CUTA
MCM2 MAP7D1 UBE2D4 SLC35E1 DCAF12 CYREN MAP2K1 BRD3 CAMTA1 DDX28 INO80E IRX1 DDR1 MAPK1 PCGF3 CENATAC AGAP10P NIPAL3 PTEN MLLT10 ST13 KIAA2013 MAT2A DIP2A RETREG2
PAWR GLG1 KLHL24 PRPSAP2 RALBP1 VDAC1 HNRNPC PON2 REST KDM5B PUM1 ASXL1 PNN CDK5RAP3 CYP20A1 SRSF6 PTPN4 FNBP1L PREPL VKORC1 SFPQ ULK1 MCOLN1 SMG8 LEPROTL1
RNGTT BORCS6 SNRNP25 TIMM22 PDCL3 MLYCD TMEM230 AKAP13 PLEKHG3 VGLL4 H3-3A RBM5 LASP1 SLC35B3 NCBP1 CYTH2 DCAF5 DDX55 ZNF212 CLK1 ATPSCKMT TAF9 NDUFA8 GNAQ RSU1
NEIL1 CCDC112 MFSD1 POP5 ZNF302 LOC407835 ARFGAP2 BBS10 SEC61A2 QSOX2 TMED5 STRBP MYLIP SGPL1 ZNF587 STT3A EMC10 JARID2 MRPS34 GOLGA3 MGAT4B TAF3 KRABD3 TMEM14B DUOX1
CAPN7 ZNF785 SNX21 EIF2AK4 MRPL51 SAT2 LIMK2 FKBP4 GPCPD1 SAC3D1 TFDP1 MLH1 NEK6 DDX18 SFSWAP RAB40B HGS SQSTM1 ZNF668 E2F4 UBAP2L PRRC2B ARAP3 PUM2 APEX1
KLC3 KLHDC2 PTPN6 FAXC MXD4 NR2C2 PDZD8 TMCO4 FRAS1 CAPZB PLPP1 POLR3K SAFB2 GNL3 ZNF79 HTRA2 GSDME HYPK DDX17 ZFYVE27 SDF2 AOPEP CBX6 OGT NBL1
SPIN2B TRIM59 CBX3 SMARCE1 SMA4 TEX30 WASHC1 FAM20A TSEN34 EPS8 TMEM198 HMGN1 TAF10 TSLIG3A CEP95 GNB1L MRPS24 RARB PAGR1 CACFD1 RAB6A DDB1 FAM193A POLG2 STX10
TPCN1 NINL KHDC4 ZNF326 SHROOM1 INAVA SLC37A4 SLC12A2 GAPVD1 ZNF615 SPATA13 TIMCC CAMK2G H3C1 NXF1 SMPD4 CDK12 A4GALT PLPP2 KLHL12 ZFTRAF1 TTC3 ELMOD3 FOXD2-AS1 WBP1L

Set: A-CA-04-2009(H1N1)_12Hour_23935999_GSE47960
Study: GSE47960
Link: http://www.ncbi.nlm.nih.gov/geo/query/acc.cgi?acc=GSE47960
